BRD-K88198340_2-(6,6-dimethoxy-3-oxocyclohexa-1,4-dienylcarbamoyl)phenyl acetate GNFk-3_VCAP_24.0_h_10.0_um
Homo sapiens, Harmonizome dataset LINCS L1000 CMAP Signatures of Differentially Expressed Genes for Small Molecules

Set type: small molecule perturbation
Association: gene-small molecule associations by differential expression of gene following small molecule perturbation
Measurement: gene expression by L1000 assay

Increased expression (53):
1060P11.3, ABCC5, ACKR1, AKR1B10, AKR1C1, AKR1C2, AKR1C3, ALDH1A1, ATP1B1, BAMBI, BTG1, CBR1, CBR3, CD36, CDKN1A, COL2A1, COMP, CYP1B1, EIF5A, ELN, ENPP1, FABP5, G6PD, GCLM, GPX2,
GSTA4, HMOX1, HSD17B2, ITGB5, KIF20A, KIF2C, KYNU, MARCKS, ME1, MIA, MTUS1, NQO1, OLFML2B, PGD, PIR, PLIN2, PLK1, POLD4, SCRG1, SCYL3, SERPINH1, SLC7A11, SQSTM1, TENT5A, TNFRSF1A,
TSKU, TSPAN13, TXNRD1

Decreased expression (43):
DKK3, IL17RB, TACSTD2, IFITM3, FARP1, B3GNT1, ABAT, NREP, FILIP1L, MME, LOC100505650, LAMA3, PDGFC, MSLN, RCAN2, ST7, GUCY1A1, AKR7A2, KRT18, TNNT1, STK39, IGFBP7, CAMK2N1, SLC25A4, ZBED2,
KRT8, RBP1, C3, CDC42EP3, FOLR1, WFDC2, RAB4A, HOXA10, VIM, PCP4, CLEC11A, AKAP12, TUBA1A, PCNA, CXCL14, PHLDA2, CXADR, ENO2
